Set: Genes Down-Regulated In Cerebellum Of 18 Week Old WT Mice Vs Atxn 1 154Q/2Q Mice Both Treated With Vehicle GSE114674
Species: Homo sapiens
Database: Enrichr library HDSigDB Human 2021
Study: GSE114674
Set type: gene signatures collected for Huntington's disease research
Resource: https://www.hdinhd.org/

Genes (62):
- GPX1 (glutathione peroxidase 1)
- CLDN5 (claudin 5)
- FAM117A (family with sequence similarity 117 member A)
- ELMO1 (engulfment and cell motility 1)
- RESP18 (regulated endocrine specific protein 18)
- ZNF771 (zinc finger protein 771)
- PNPO (pyridoxamine 5'-phosphate oxidase)
- RCC2 (regulator of chromosome condensation 2)
- TP53INP2 (tumor protein p53 inducible nuclear protein 2)
- SCN4B (sodium voltage-gated channel beta subunit 4)
- NEFM (neurofilament medium chain)
- KCNJ10 (potassium inwardly rectifying channel subfamily J member 10)
- HTRA1 (HtrA serine peptidase 1)
- GAS1 (growth arrest specific 1)
- SERPINH1 (serpin family H member 1)
- TMEFF2 (transmembrane protein with EGF like and two follistatin like domains 2)
- CHST2 (carbohydrate sulfotransferase 2)
- CDK5R2 (cyclin dependent kinase 5 regulatory subunit 2)
- ASPNAT (aspartate N-acetyltransferase)
- PTPN5 (protein tyrosine phosphatase non-receptor type 5)
- TMT1A (thiol methyltransferase 1A)
- SLC6A17 (solute carrier family 6 member 17)
- SLC6A6 (solute carrier family 6 member 6)
- DYM (dymeclin)
- DNAJC16 (DnaJ heat shock protein family (Hsp40) member C16)
- TRAF4 (TNF receptor associated factor 4)
- HSD17B12 (hydroxysteroid 17-beta dehydrogenase 12)
- MRPS24 (mitochondrial ribosomal protein S24)
- PI4K2A (phosphatidylinositol 4-kinase type 2 alpha)
- TOB1 (transducer of ERBB2, 1)
- PRMT2 (protein arginine methyltransferase 2)
- FBXL15 (F-box and leucine rich repeat protein 15)
- LDLRAP1 (low density lipoprotein receptor adaptor protein 1)
- SDF2L1 (stromal cell derived factor 2 like 1)
- RIPOR2 (RHO family interacting cell polarization regulator 2)
- AP1S1 (adaptor related protein complex 1 subunit sigma 1)
- OCEL1 (occludin/ELL domain containing 1)
- VAMP1 (vesicle associated membrane protein 1)
- STARD3 (StAR related lipid transfer domain containing 3)
- NEFL (neurofilament light chain)
- TUBB2A (tubulin beta 2A class IIa)
- APP (amyloid beta precursor protein)
- TUBB2B (tubulin beta 2B class IIb)
- CRELD1 (CRELD disulfide isomerase 1)
- HDAC4 (histone deacetylase 4)
- PFKFB3 (6-phosphofructo-2-kinase/fructose-2,6-biphosphatase 3)
- SHC3 (SHC adaptor protein 3)
- FBXO10 (F-box protein 10)
- PRRT3 (proline rich transmembrane protein 3)
- SV2C (synaptic vesicle glycoprotein 2C)
- DUSP15 (dual specificity phosphatase 15)
- SLC25A25 (solute carrier family 25 member 25)
- GMPR (guanosine monophosphate reductase)
- SAC3D1 (SAC3 domain containing 1)
- TSHZ2 (teashirt zinc finger homeobox 2)
- LMAN2 (lectin, mannose binding 2)
- KCNAB2 (potassium voltage-gated channel subfamily A regulatory beta subunit 2)
- TUBB4B (tubulin beta 4B class IVb)
- ATCAY (ATCAY kinesin light chain interacting caytaxin)
- CDC42EP1 (CDC42 effector protein 1)
- B3GAT1 (beta-1,3-glucuronyltransferase 1)
- GYS1 (glycogen synthase 1)
